Gene list: GSE202434,GSE202438 6 V 14 TALAZOPARIB HUMAN
Species: Homo sapiens
Database: Enrichr library RummaGEO DrugPerturbations 2025
Study: GSE202434, GSE202438
Set type: genes differentially expressed after treatment with a drug or compound
Resource: https://rummageo.com/

Up-regulated or higher (671):
AADAC ABCA3 ABLIM3 ACBD7 ACVR2B ADAM11 ADAMTS10 ADAMTS12 ADAMTS14 ADAMTS15 ADAMTSL2 ADAMTSL4 ADGRB1 ADGRB2 ADGRE2 ADGRG1 ADGRL1 ADORA1 ADPRH ADSS1 AGRN AK4 AK5 AKTIP ALOX5AP
ALPP ALX4 AMPD3 ANKLE1 ANKRD13B ANKRD18B ANKRD6 ANPEP ANTXR1 ANXA10 AP1G2 APCDD1L ARHGAP8 ARHGEF25 ASIC1 ASPNAT ATF5 ATF7IP2 ATOH8 ATP13A1 ATP1A3 ATP6V0A4 ATRNL1 AXL B4GALNT3
B4GALNT4 BAMBI BCAM BCKDHA BCL3 BDKRB2 BEGAIN BEND5 BEX3 BHLHE41 BICRA BLMH BMP7 BMP8B BNIP3 BOC BRD4 BRINP1 BRSK1 BRSK2 C10orf90 C11orf21 C14orf132 C1R C3
C3orf80 C4A C4B CA12 CA9 CACNA2D4 CACNG6 CADM4 CALB2 CALHM3 CAMK2N1 CAMKK1 CAMKV CAMSAP3 CARD11 CCDC102B CCDC149 CCDC180 CCDC181 CCDC3 CCDC80 CCN2 CD74 CDC25B CDC42EP1
CDIP1 CDK15 CDK18 CDK20 CEBPA CERS4 CFH CFI CGREF1 CHI3L1 CHL1 CHMP4C CHRNA9 CHST10 CHST2 CHST4 CIITA CILP2 CIMIP2C CLASP1 CLCN2 CLDN10 CLDN2 CLDN4 CLUH
CMKLR1 CNNM1 CNOT3 COL16A1 COL18A1 COL1A1 COL5A3 COL6A1 COL7A1 COLEC10 COPS3 COQ8A CORO2B CP CPA1 CPA4 CPA5 CPE CPNE7 CPQ CPZ CREB3L1 CREB3L3 CRISP3 CRTC1
CTDP1 CTHRC1 CXCL16 CXXC5 CYB561 CYGB CYP11A1 CYP4V2 CYTH4 DACT2 DAW1 DBNDD1 DCAF4 DDIT4 DDX43 DGKG DGLUCY DHCR24 DHCR7 DIO2 DIRAS3 DMBT1 DMKN DMPK DMTN
DNAH2 DNAJC22 DNALI1 DNM1 DOC2A DOK7 DOT1L DPF3 DTX3 DUSP2 DYNLL2 DYSF DZIP1 EBF4 EDARADD EDIL3 EEF1A2 EFNA5 EGR1 ELL2 EMILIN2 EN1 ENO2 ENTPD2 EPCAM
EPHA10 EPHB2 EPHB6 EPOP ERCC2 ERICH5 ERVMER34-1 EVA1A EVI5L EVL EVPL FAM20C FAM241B FAM9B FASN FAXDC2 FBRSL1 FBXL16 FBXO17 FBXO25 FBXO27 FBXO32 FCGRT FGD3 FGF1
FGFR4 FHL5 FHOD1 FIZ1 FLNC FMNL1 FOS FOXC2 FOXL2 FOXO6 FOXP4 FOXS1 FRRS1 FSD1 FZD9 GAA GABRE GALNT17 GALNT6 GALNT9 GALP GAP43 GAREM2 GAS7 GATA3
GATA4 GCNT1 GGT7 GIGYF1 GJD3 GLB1L2 GLDN GLIS1 GNAL GNAZ GNG2 GNG4 GNPDA1 GOLGA8M GPR15 GPR27 GPRC5C GPSM1 GRIK4 GSAP GSTT1 GTPBP3 GXYLT2 GYG2 HAPLN1
HCN2 HEYL HIC1 HLA-DMA HLA-DMB HLA-DPA1 HLA-DQB2 HLA-DRA HLA-DRB1 HLA-DRB3 HLA-DRB5 HLX HOXA2 HOXA3 HOXA7 HOXB2 HOXB6 HOXB7 HOXB8 HOXB9 HOXC4 HOXC8 HPCAL1 HPDL HR
HSD11B2 HSD3B2 HSPB8 HTR7 HTRA3 ICAM1 ICOSLG ID2 IGFBP3 IGSF9B IL27RA INPP5J INSM1 INSR IRF2BP1 IRX3 IRX5 ISM2 ITGA7 ITIH4 JAG2 JCAD KBTBD11 KCNIP3 KCNJ12
KCNK5 KCNQ1 KCNQ2 KHDRBS3 KLRK1 KRABD3 KRT7 L1CAM LAIR2 LAMP5 LARGE2 LETM1 LGALS12 LGALS3BP LHX6 LIAT1 LLGL2 LMX1B LOC102724023 LOC102724560 LOXL3 LRFN1 LRFN3 LRRC8E LSP1
LSR LTBP3 LURAP1L LUZP2 LXN LYPD6B M1AP MACROH2A2 MAG MAGED4 MAGED4B MAGEF1 MAN2B1 MAP2K7 MAP6 MAP9 MAPK13 MAPK8IP1 MAPKAPK3 MAPRE3 MAPT MARCHF3 MARCKSL1 MAST3 MATN2
MBOAT7 MCOLN2 MEGF10 MEGF8 MEIS3 MEST MFGE8 MGAT5B MGST1 MLC1 MLLT1 MLLT11 MLLT3 MOGS MPP2 MRC2 MSI1 MTARC1 MTMR10 MUC1 MYBBP1A MYOM3 MYRF NACAD NACC1
NANOS1 NBEAL2 NCALD NCAM1 NDRG2 NDST3 NETO2 NFIX NLGN2 NOL4L NOX3 NPTXR NPY1R NR1H4 NR5A2 NRARP NREP NRIP3 NT5DC2 NTF3 NTNG2 NTS NUDT19 NUP210 NXN
OAF OBSCN OLFM1 OOEP OR2T8 OSBPL1A OTUB2 P2RX4 P2RX5 P3H2 P4HA2 PABPC1 PACS2 PALD1 PANX2 PARVG PAX8 PCED1B PCNX2 PCOLCE2 PCYOX1L PDCD1LG2 PDCD2L PDE1A PDE4A
PDGFRB PDLIM4 PEG10 PFKFB4 PGAP1 PHF21B PIEZO1 PIEZO2 PIK3R2 PKDCC PLEKHG4 PLEKHG4B PLIN4 PLXNB3 PM20D1 PNCK PNPLA3 POPDC3 PPFIA4 PRICKLE2 PRKAG3 PRKCZ PROM1 PRSS12 PRSS21
PRSS58 PRUNE2 PSAPL1 PSEN2 PTGFRN PTGS1 PVR QSOX1 RAB11FIP4 RAB34 RAB3A RAB6B RAB7B RAB9B RANBP17 RARA RASD2 RASGRF2 RASL10B RBMS3 RCOR2 REPS2 RERG RFLNA RFLNB
RFX1 RGL3 RGS16 RGS7 RHOB RIN3 RIPOR3 RLN2 RNF157 RNF43 RORA RRAGD RSKR RTN4R RTN4RL2 RUNX3 RYR1 S1PR2 SAPCD2 SARDH SBSPON SCAP SCARB1 SCG2 SCN5A
SCRIB SDC2 SELPLG SEMA3B SEMA3E SEMA4F SEMA6B SEMA7A SEPTIN4 SEPTIN9 SERPINA1 SERPINA5 SERPINA6 SERPINF1 SEZ6L2 SFRP5 SH3KBP1 SIX2 SIX3 SLC12A8 SLC17A9 SLC1A7 SLC22A17 SLC22A23 SLC27A2
SLC28A3 SLC29A2 SLC29A4 SLC2A3 SLC38A10 SLC43A3 SLC45A1 SLC6A8 SLC6A9 SLC9A5 SMARCA4 SMIM10 SMIM3 SMIM44 SMPD3 SMPDL3B SNAI1 SNAP25 SNRPN SNURF SORCS2 SOX12 SPATA4 SPECC1 SPEG
SPINT1 SPTBN2 SRGN SRPX ST3GAL5 STEAP3 STK33 STRA6 SUSD3 SVIP SYDE1 SYT12 SYT7 TBC1D3D TBC1D3L TBX15 TBX3 TFPI TFR2 TGFB1 TGFBI TLCD5 TLE3 TMC6 TMEM151A
TMEM156 TMEM179 TMEM184A TMEM229B TMEM59L TMEM63C TMEM94 TMEM98 TMT1A TMT1B TNFAIP2 TNFRSF1B TNN TOX2 TRIB3 TRIM15 TRIM59 TRNP1 TRPM2 TRPV2 TRPV6 TSC22D3 TSHZ2 TSNARE1 TSPAN18
TSPAN7 TUB TUBA1A TUBB2B TUBB6 TYK2 UCHL1 ULK1 UNC13D UNC5A USP2 UST UTS2 VASN VCAM1 VIM VIPR1 VSIG10L VWDE WFS1 WIPF1 WNK2 WNT10B WSCD2 WT1
WWC1 ZBTB47 ZCCHC18 ZCCHC24 ZDHHC11 ZFP82 ZFPM1 ZNF329 ZNF385A ZNF426 ZNF559 ZNF574 ZNF671 ZNF682 ZNF71 ZNF844 ZNF85 ZNF853 ZNF865 ZNF879 ZYX

Down-regulated or lower (705):
AADAT, ABCG1, ABI3, ABLIM2, ABO, ACO2, ACTA2, ACVRL1, ADAMTS1, ADAMTS17, ADAMTS7, ADAMTSL1, ADIRF, ADRA1D, ADRB2, ADTRP, AFAP1L1, AFAP1L2, AGMO, AGR2, AIF1L, AKR1C1, AKR1C2, AKR1C3, ALDH3A1,
ALDH4A1, ALOX15B, ALS2CL, AMACR, AMTN, ANGPTL2, ANKUB1, ANO1, ANXA8L1, AP1S2, AP1S3, APCDD1, APOBEC3G, APOD, ARG2, ARHGAP20, ARHGAP27, ARHGAP30, ARHGDIB, ARHGEF37, ARHGEF4, ARK2C, ARL4D, ARMCX2, ARPC2,
ARPC5, ASAH1, ASB9, ATOSB, ATP1B3, ATP6V1G1, AUTS2, B2M, B3GALT4, B3GNT7, BAALC, BARX2, BATF2, BBOX1, BCL10, BCL2L1, BDNF, BEAN1, BIVM, BLCAP, BMP2, BMX, BPGM, BPIFC, BRINP2,
BTBD6, C1GALT1C1, C1orf21, C1orf94, C3orf70, C4BPB, C4orf33, C5, C8orf48, CA5B, CA8, CAB39L, CACNB4, CADM2, CALB1, CALCRL, CAV1, CAV2, CAVIN2, CCDC25, CCDC90B, CCL5, CCND2, CD180, CD207,
CD302, CD47, CD55, CD59, CD6, CD70, CD82, CD9, CDH11, CDH19, CDH5, CDH8, CDKL5, CDKN2A, CDKN2C, CDPF1, CEACAM1, CEP20, CES1, CES2, CES4A, CFAP144, CFAP43, CFH, CFLAR,
CGNL1, CHAC1, CHEK2, CHSY3, CLCA2, CLDN1, CLDN11, CLDN16, CLEC12B, CLK4, CLU, CMPK2, CNRIP1, COL17A1, COL22A1, COL4A1, COL5A1, COPS4, COPS5, CPM, CPNE2, CRACDL, CRNN, CROT, CSAG2,
CSAG3, CSF2RA, CSMD2, CSPG4, CSRP1, CT83, CTNNBIP1, CTSH, CTSS, CUTC, CXCL10, CXCL11, CXCR4, CYB5R2, CYP24A1, CYP27C1, CYP2B6, CYP3A5, CYP4F11, DBNDD2, DCTN6, DENND2C, DENND3, DEPP1, DGKA,
DHH, DHX58, DKK4, DLX1, DNAI3, DNASE1L1, DOC2B, DOK5, DPP4, DRAM1, DRD2, DSC3, DSN1, DUOX2, DUOXA1, DUOXA2, DUS4L-BCAP29, DUSP4, EBF3, ECM1, ECSCR, EDAR, EFEMP1, EFEMP2, EFNB1,
EFR3B, EHF, ELAVL2, ELF3, EPB41L1, EPHA6, EPSTI1, ERAP2, ERG, ESM1, ETS2, F11R, FAM107A, FAM43A, FAM50B, FAT2, FBLN1, FBLN7, FBXO7, FERMT3, FEZ2, FGD5, FGFBP1, FGFBP2, FGL2,
FGR, FIRRM, FLII, FLRT2, FOXA2, FOXJ1, FOXO1, FRMD8, FSCN1, FST, FSTL1, FXYD3, FYB1, FZD4, FZD8, GALNT5, GAS2L2, GATA5, GBGT1, GCNT2, GIMAP1, GIMAP4, GIMAP5, GIMAP6, GIMAP7,
GIMAP8, GJB3, GJB4, GJB5, GJB7, GKN2, GLI3, GLMN, GLYAT, GM2A, GMPR, GNA14, GNA15, GPR153, GPR173, GPR39, GPX3, GRB10, GRHL3, GRIA1, GRK5, GRPR, GRTP1, GSDMC, GSN,
GUCY1A1, H2AC4, H2AC6, H2BC12, H2BC4, HAND1, HDAC9, HERC5, HERC6, HES2, HEY1, HHIP, HOXA13, HOXB13, HOXC11, HPGD, HS3ST1, HS3ST3B1, HSD17B2, HSD17B8, HSFX1, HTR1F, HTR3E, HTRA1, ICA1,
ICAM2, ID1, IDO1, IER3, IER5, IFI27, IFI44, IFI44L, IFIT1, IFIT2, IFIT3, IFRD1, IGFL1, IL13RA2, IL18, IL18R1, IL20RA, IL2RG, IL33, IL33R, INPP1, INTS6L, IQCK, IRAG2, IRF6,
ITGB2, ITGB4, ITM2B, JPH2, KCND3, KCNJ2, KCNK1, KCNK17, KCNMA1, KCNN3, KCTD14, KIAA0040, KISS1, KLF4, KLF5, KPNA7, KRT14, KRT17, KRT27, KRT5, KRT6A, KRT6B, KRT6C, KRT9, KYAT1,
KYNU, LAMP3, LCE5A, LDB2, LDHB, LDLRAD4, LETM2, LGR6, LHX9, LIMK2, LMO2, LOXL4, LPAR1, LPAR6, LRATD1, LRRC32, LRRC8A, LRRIQ3, LURAP1, LYPD2, LYPD3, LYPD5, LYZ, LZTS1, MAGEA12,
MAGEA3, MALL, MAN1A1, MAOB, MAPK10, MARCHF4, MAST4, MDGA1, MEDAG, MEF2C, MEOX1, MEOX2, METAP2, METTL9, MFAP3L, MFAP5, MGLL, MGP, MGST2, MIMS2, MINDY4, MISP, MMP14, MMP28, MMRN1,
MMRN2, MOB3B, MOB3C, MOB4, MPP3, MPZ, MPZL2, MRAP2, MSLN, MST1R, MT1G, MT1M, MTAP, MTSS1, MX1, MYCT1, MYEOV, MZT1, NANOS3, NAP1L5, NCF2, NECTIN4, NEK3, NFIA, NGEF,
NGF, NHLH2, NHSL2, NIPAL3, NIPAL4, NLRP1, NMNAT1, NMNAT2, NOVA2, NPBWR1, NPRL2, NPRL3, NR3C2, NRCAM, NRG1, NRG2, NRN1, NSG1, NT5E, NTAN1, NTRK2, NUAK2, NUCB2, NUDT7, NUP62CL,
OAS1, OAS2, OASL, OGDHL, OSTN, OXTR, P2RY1, P2RY2, P4HA3, PARM1, PAX7, PCDH1, PCDH18, PCDH20, PCDH9, PCDHB10, PCDHB12, PCDHB14, PCDHB4, PCDHB7, PCDHGA10, PDCD6, PDE9A, PDGFA, PDLIM3,
PDZD2, PEAR1, PECAM1, PEDS1, PELI2, PERP, PFKFB2, PGBDF, PHETA2, PHEX, PHGDH, PI16, PIK3IP1, PIR, PIWIL1, PKIA, PKP1, PLA2G2A, PLA2R1, PLAGL1, PLAT, PLCD3, PLCE1, PLEKHG5, PLK3,
PLPP5, PLXNA2, PMP22, POLG2, POTEI, POU2AF2, POU2AF3, PPM1F, PPP2R2C, PROCR, PROKR1, PROX1, PRPF38B, PRR15, PRXL2A, PTGER1, PTGR1, PTHLH, PTK6, PTN, PTPRH, PTPRS, PTPRT, PTPRZ1, PYCARD,
PYGB, RAB2A, RAB37, RAB38, RABGAP1L, RAPGEF3, RCSD1, REXO2, REXO5, RFPL4B, RGCC, RGS12, RGS2, RGS20, RHBDF1, RHOD, RHOJ, RIBC2, RIGI, RIMS1, RIPK2, RIPK3, RIPOR2, RNASE1, RNF152,
RNF170, RNF182, RNF19B, RNF217, ROBO4, RORA, RPTN, RSAD2, RSPO2, S100P, S1PR1, S1PR4, SATB1, SCARA3, SCEL, SCGB1A1, SCNN1A, SDC1, SDCBP, SDCCAG8, SDR16C5, SEC14L2, SECTM1, SERPINB5, SERPINB8,
SESN3, SH3PXD2A, SH3RF2, SHE, SHISA3, SHOX2, SIM1, SLAIN1, SLAMF9, SLC10A6, SLC13A4, SLC14A1, SLC16A14, SLC17A5, SLC1A4, SLC22A15, SLC26A7, SLC35F3, SLC37A1, SLC37A2, SLC38A1, SLC38A6, SLC44A5, SLC47A1, SLC48A1,
SLC4A11, SLC52A3, SLCO1B1, SLCO1B3, SLCO1B3-SLCO1B7, SLFN5, SLURP2, SNAI2, SNN, SNX7, SOAT2, SORBS2, SOX13, SOX15, SOX21, SOX5, SPINK5, SPOCK3, SPON2, SPRYD3, SPTSSB, SRGAP2, ST3GAL6, ST6GALNAC1, ST6GALNAC3,
STING1, STK17A, STK32B, STN1, SULF1, SULT1A4, SULT1B1, SULT1E1, SUSD2, SYNE1, SYPL1, SYTL4, TACSTD2, TAF12, TANGO2, TBC1D2, TCIM, TEK, TENM4, TEX30, TFAP2C, TFF2, TFPI2, TGFBR3, TIMP3,
TINAGL1, TMBIM1, TMBIM4, TMC5, TMC7, TMEM171, TMEM204, TMEM40, TMPRSS11A, TNFSF15, TNFSF9, TNNT3, TP73, TPD52L1, TPRG1L, TPTE, TRIM29, TRIOBP, TRPM6, TRPV4, TSPAN1, TSPAN12, TSPAN15, TSPAN2, TSPAN8,
TTC9, UBXN10, UGT2A1, UPF3A, VAMP3, VANGL2, VEGFC, VSIG1, VSIR, VSNL1, VSTM2A, WARS1, WASHC3, WNT16, WNT7A, WNT9A, XAF1, XKR9, ZBED2, ZFP3, ZNF438, ZNF449, ZNF488, ZNF502, ZNF513,
ZNF518B, ZNF556, ZNF572, ZNF727, ZNF785
